Podocytes Glomerular Endothelial Vesicles GSE129883 3
Homo sapiens, Enrichr library RNAseq Automatic GEO Signatures Human

Study: GSE129883
Set type: genes differentially expressed between conditions of a GEO RNA-seq study

Up-regulated or higher (250):
ABHD15, ACO2, ACTB, ADAM15, AL589743.1, ALDOA, ALG9, AMDHD2, AP5Z1, APH1A, ARMC5, ASF1B, ATAD3A, ATF5, ATP6V0C, ATP6V1E2, AVEN, B4GALT7, BAHD1, BCAN, BMP8B, BOC, C1orf35, CA5BP1, CBX8,
CCDC124, CCDC22, CCDC59, CCDC86, CDCA4, CDCA5, CDCA8, CDKN2D, CENPA, CHCHD10, COL5A1, COMTD1, COQ4, CPLX2, CRLS1, CSNK1G2, CSTF2T, CTD-2192J16.24, CTD-2410N18.5, CTU2, CTXN1, CXCL1, DCLRE1B, DCUN1D5, DDX11L1,
DDX28, DECR2, DERA, DNLZ, DPYSL3, DTYMK, E2F2, E2F7, EFHD2, EHMT2, ERCC6L, FABP5, FAM3A, FASTK, FBRS, FGFR1, FMNL3, FNIP2, FOXC1, GPRIN1, GRINA, GTF2IP1, GTSE1, GUK1, H1-4,
H2AC17, H2BC26, H3-3B, H4C15, HIRA, HJURP, HMGA1, HMGN2, HMGXB4, HNRNPAB, HNRNPC, HSPA1B, IFRD2, IGFLR1, IRAK1, JOSD2, JUN, KCTD1, KHSRP, KIAA0408, KIAA1217, KIF26A, LAMTOR1, LMNB1, LMNB2,
LSR, LST1, MARCKS, MBOAT7, MECOM, MEIS2, METRN, MGAT1, MGAT5B, MIIP, MIX23, MRPL3, MRPL4, MRPL55, MRPS11, MTLN, MTMR14, MYBL2, NACC1, NCDN, NCS1, NME3, NOL6, NTRK3, NUMBL,
OCIAD2, ORC1, PA2G4, PCSK7, PCYT2, PDLIM7, PES1, PHB2, PIMREG, PITX1, PKDCC, PKMYT1, PKNOX2, PNPLA4, PODXL2, POLD3, POLR2C, POLR2F, PPAN-P2RY11, PPCDC, PPIF, PRPSAP2, PRR11, PRR7, PRRC2A,
PTGES, PTGES2, PYCR2, PYCR3, PYROXD1, R3HDM4, RAB34, RAB35, RABEP2, RALY, RAVER1, RBM10, RBM12, RFX2, RIN1, RNF43, RNPS1, RP1-34B20.21, RP11-162P23.2, RP11-73M18.2, RPP25, RPS6KA4, RRM2, RRP12, RTL6,
RTN4R, RUMY4, SAMD1, SAMD4A, SCN1B, SEBOX, SEMA6B, SEPHS1, SETD1A, SFN, SFPQ, SGTA, SIKE1, SLC2A4RG, SLC38A12, SLC43A2, SLC50A1, SLC66A2, SPC24, SREBF1, SRM, SZRD1, TACC3, TAGLN2, TCF19,
TCF3, TCOF1, TEKTIP1, TELO2, TGFBRAP1, TICAM2, TIGD7, TLE3, TLNRD1, TMEM129, TMEM250, TMEM68, TMPO, TNC, TNFRSF12A, TOMM40, TONSL, TRIP13, TRMT2A, TRPS1, TTC3P1, TTYH3, TUBA1B, TUBA1C, TUBB,
TUBB3, TUBB4B, TUT1, UBE2M, UBTD1, UBXN11, UHRF1, UPK3BL1, VASN, VPS18, VWA1, WDR18, WDR31, WDR46, WNK2, XRCC3, YJU2, ZIC2, ZNF319, ZNF354C, ZNF367, ZNF444, ZNF628, ZNF668, ZNF800

Down-regulated or lower (250):
ABCC2, AC023283.1, AC096949.1, AHSA2P, AKAP9, AKR1B1, AKR1C1, AKR1C2, AKR1C3, AL031664.1, ALDH7A1, AMIGO3, ANG, ANKRD1, ANKRD50, ANKZF1, ANXA5, APH1B, APP, ARHGAP18, ARHGAP24, ARHGAP32, ARRB1, ATP7A, BICDL1,
BIVM-ERCC5, CARMIL1, CCDC144BP, CCDC82, CD55, CDK3, CDON, CEMIP2, CEMP1, CFH, CHP1, CLCN6, CLK2, CLMN, CNNM1, CNOT8, CNTN1, COL12A1, COMMD6, CPD, CPNE1, CPS1, CRISPLD1, CROT, CSRNP2,
CTTNBP2NL, CYP24A1, CYTH2, CYTH3, DAD1, DHPS, DKK3, DNAH10OS, DNAH5, DNAJC25-GNG10, DOCK5, DPAGT1, DPYSL2, DUSP1, DUSP6, DYNC2H1, DYNC2I1, EDA2R, EGFR, EID3, EIF4B, ENO3, EPHX1, EPS8, ERLEC1,
FAM156A, FAM234B, FAM3C2P, FAXDC2, FBXL20, FGG, FHL2, FMN1, FNDC3B, FOXN3, FRMD6, GABRB3, GALNT9, GARS1, GCSHP5, GKAP1, GLS, GLT8D1, GOLM1, GPC6, GUCY1A2, HEATR5A, HERC2P2, HHIPL2, HIF1A,
HSD17B4, IDH1, IFIT5, IKBKB, IL1R1, INVS, ITGA2, ITGAV, ITGB1P1, KCNJ6, KIAA1328, KIAA1958, KLRC2, KYNU, LAMA3, LGI3, LIMA1, LRP11, LRRC28, LRRK2, LURAP1L, LYST, MAB21L3, MACF1, MAOA,
MBNL2, MKLN1, MSL2, MTCO1P12, MTRNR2L12, MXI1, MYOF, NDRG1, NDUFA2, NEDD4, NEU1, NFAT5, NFKBIA, NOB1, NOSTRIN, NR1D2, NRBP2, NRDE2, NRP2, NTAN1, NTN4, NUPR1, OCLN, PAQR5, PCMTD2,
PCSK5, PDE1A, PDGFC, PDLIM1, PEDS1-UBE2V1, PHF21A, PHGDH, PHLDB2, PJA2, PLCE1, PLD1, PLPP1, PPFIBP1, PPL, PRCP, PRKCH, PRR4, PSMC1P1, PTPRJ, PTPRK, PTPRM, PWP2, RBFA, RBM34, RIC1,
RNF135, RNF217, RP11-443P15.2, RP11-574F21.3, RPS15A, RPS3A, RPS3AP6, S100A4, S100P, SANBR, SARAF, SARS1, SAT1, SCYL2, SERINC5, SESN1, SH3PXD2A, SHOC2, SIX4, SKIL, SLC24A1, SLC27A2, SLC38A2, SMC5, SMIM14,
SMOC1, SNX14, SOAT1, SPRING1, SPTSSA, ST20, ST6GALNAC3, STT3B, TANC2, TANGO2, TARS3, TBC1D3L, TCEANC2, TCP11L2, TECR, TFPI, THSD7A, TIPARP, TMED7-TICAM2, TMEM145, TMEM170B, TMEM215, TMEM59, TMEM87B, TNFSF15,
TPST2, TRMT13, UBE2H, UGGT1, UIMC1, UNC13C, UNC5D, USO1, USP27X, UTRN, VMP1, VPS54, WASHC1, WDR27, YARS1, YPEL2, YPEL5, ZBTB11, ZBTB38, ZDHHC6, ZHX2, ZNF284, ZNF37A, ZNF445, ZNF548
